CPC006 HEPG2 6H-b675700.cdx-0.04
Homo sapiens, Enrichr library LINCS L1000 Chem Pert

Set type: genes differentially expressed after treatment with a drug or compound
Resource: https://clue.io/

Up-regulated or higher (54):
- CALM3 (calmodulin 3)
- CCND3 (cyclin D3)
- ARF6 (ARF GTPase 6)
- ERLIN1 (ER lipid raft associated 1)
- EPS8 (EGFR pathway substrate 8, signaling adaptor)
- EN1 (engrailed homeobox 1)
- RBM15B (RNA binding motif protein 15B)
- DICER1 (dicer 1, ribonuclease III)
- LOXL1 (lysyl oxidase like 1)
- AMACR (alpha-methylacyl-CoA racemase)
- CNOT7 (CCR4-NOT transcription complex subunit 7)
- INTS9 (integrator complex subunit 9)
- ASRGL1 (asparaginase and isoaspartyl peptidase 1)
- HSP90B1 (heat shock protein 90 beta family member 1)
- KCNJ5 (potassium inwardly rectifying channel subfamily J member 5)
- CDHR1 (cadherin related family member 1)
- RITA1 (RBPJ interacting and tubulin associated 1)
- MAVS (mitochondrial antiviral signaling protein)
- C6orf62 (chromosome 6 open reading frame 62)
- CDH3 (cadherin 3)
- KIF5C (kinesin family member 5C)
- ADH5 (alcohol dehydrogenase 5 (class III), chi polypeptide)
- SYNGR3 (synaptogyrin 3)
- DVL1 (dishevelled segment polarity protein 1)
- NREP (neuronal regeneration related protein)
- HOMER2 (homer scaffold protein 2)
- SLC25A13 (solute carrier family 25 member 13)
- RFC2 (replication factor C subunit 2)
- NPBWR2 (neuropeptides B and W receptor 2)
- AGO2 (argonaute RISC catalytic component 2)
- XPNPEP1 (X-prolyl aminopeptidase 1)
- PHGDH (phosphoglycerate dehydrogenase)
- CAPN11 (calpain 11)
- AKAP9 (A-kinase anchoring protein 9)
- PTK2B (protein tyrosine kinase 2 beta)
- C5 (complement C5)
- SH3BP5 (SH3 domain binding protein 5)
- IFT122 (intraflagellar transport 122)
- CCL25 (C-C motif chemokine ligand 25)
- PMP22 (peripheral myelin protein 22)
- KRIT1 (KRIT1 ankyrin repeat containing)
- JPT2 (Jupiter microtubule associated homolog 2)
- TMEM109 (transmembrane protein 109)
- DTL (denticleless E3 ubiquitin protein ligase adapter)
- GABRB3 (gamma-aminobutyric acid type A receptor subunit beta3)
- AASS (aminoadipate-semialdehyde synthase)
- PTN (pleiotrophin)
- PTMA (prothymosin alpha)
- PKP3 (plakophilin 3)
- MPZL1 (myelin protein zero like 1)
- ARHGAP35 (Rho GTPase activating protein 35)
- TMEM94 (transmembrane protein 94)
- PDGFRA (platelet derived growth factor receptor alpha)
- PMS2P5 (PMS1 homolog 2, mismatch repair system component pseudogene 5)

Down-regulated or lower (69):
ELK1 MPC1 DPY19L2P2 CHKA NRTN CD3E DHRS2 ESRRA RAB27A NRP1 TNFRSF11A GRB10 DAXX GFRA3 PSMD2 GGA1 ATP6V0A2 CTNNA1 CCDC40 EGFR CASP2 AFF1 BBS7 DTX2 TOP2A
ARIH2 CSTF1 CLUL1 GOLGB1 B4GALT7 CAP2 ARHGEF6 ACKR4 DRD1 LINC00574 ATP2A3 NFKB2 CARMIL1 BCAT1 CNTNAP1 IGFBP1 NFX1 CD164 ASAP3 PDE4DIP BBIP1 AMOT C10orf95 CIB2 FGA
ARHGAP25 COPB2 KAZALD1 NTRK2 BABAM2 EPB41L1 CACNB1 ASB8 NRSN2 HLA-DRA CCDC33 NALF2 DICER1 BRAP CCL5 FOXG1 ADRB3 GFAP CD33
